Gene set: CPC004 HA1E 24H-cgp 57380-10.0
Species: Homo sapiens
Database: Enrichr library LINCS L1000 Chem Pert
Set type: genes differentially expressed after treatment with a drug or compound
Resource: https://clue.io/

Up-regulated or higher (55):
- ACTB (actin beta)
- ADAM10 (ADAM metallopeptidase domain 10)
- ADH5 (alcohol dehydrogenase 5 (class III), chi polypeptide)
- AGER (advanced glycosylation end-product specific receptor)
- AP2S1 (adaptor related protein complex 2 subunit sigma 1)
- APOE (apolipoprotein E)
- ARHGAP12 (Rho GTPase activating protein 12)
- ASRGL1 (asparaginase and isoaspartyl peptidase 1)
- BTBD2 (BTB domain containing 2)
- CAPZB (capping actin protein of muscle Z-line subunit beta)
- CCL4 (C-C motif chemokine ligand 4)
- CD40 (CD40 molecule)
- CDH3 (cadherin 3)
- CDHR1 (cadherin related family member 1)
- CEP97 (centrosomal protein 97)
- CLEC11A (C-type lectin domain containing 11A)
- CMAS (cytidine monophosphate N-acetylneuraminic acid synthetase)
- CPNE6 (copine 6)
- CTSS (cathepsin S)
- DGCR6L (DiGeorge syndrome critical region gene 6 like)
- DIMT1 (DIM1 rRNA methyltransferase and ribosome maturation factor)
- EMX1 (empty spiracles homeobox 1)
- EPB41L1 (erythrocyte membrane protein band 4.1 like 1)
- EPB41L2 (erythrocyte membrane protein band 4.1 like 2)
- ERGIC3 (ERGIC and golgi 3)
- ERLIN1 (ER lipid raft associated 1)
- FBXO9 (F-box protein 9)
- GRID2 (glutamate ionotropic receptor delta type subunit 2)
- GYS1 (glycogen synthase 1)
- HHLA1 (HHLA1 neighbor of OC90)
- IDH3B (isocitrate dehydrogenase (NAD(+)) 3 non-catalytic subunit beta)
- IL16 (interleukin 16)
- ITSN1 (intersectin 1)
- JUN (Jun proto-oncogene, AP-1 transcription factor subunit)
- KLHL35 (kelch like family member 35)
- MELK (maternal embryonic leucine zipper kinase)
- MVB12B (multivesicular body subunit 12B)
- NFATC3 (nuclear factor of activated T cells 3)
- NR0B1 (nuclear receptor subfamily 0 group B member 1)
- NR0B2 (nuclear receptor subfamily 0 group B member 2)
- NR3C1 (nuclear receptor subfamily 3 group C member 1)
- PPFIBP2 (PPFIB scaffold protein 2)
- PPIA (peptidylprolyl isomerase A)
- RBM15B (RNA binding motif protein 15B)
- RGS2 (regulator of G protein signaling 2)
- RRP8 (ribosomal RNA processing 8)
- SNCA (synuclein alpha)
- SOX11 (SRY-box transcription factor 11)
- SYNGR3 (synaptogyrin 3)
- TBC1D1 (TBC1 domain family member 1)
- TERF1 (telomeric repeat binding factor 1)
- THAP11 (THAP domain containing 11)
- TRIM13 (tripartite motif containing 13)
- TSKU (tsukushi, small leucine rich proteoglycan)
- UBE2C (ubiquitin conjugating enzyme E2 C)

Down-regulated or lower (60):
- DHRS12 (dehydrogenase/reductase 12)
- STIMATE (STIM activating enhancer)
- CLTA (clathrin light chain A)
- NOTCH1 (notch receptor 1)
- ATP5PD (ATP synthase peripheral stalk subunit d)
- AKT1 (AKT serine/threonine kinase 1)
- COLGALT2 (collagen beta(1-O)galactosyltransferase 2)
- PTPRF (protein tyrosine phosphatase receptor type F)
- STAMBP (STAM binding protein)
- APIP (APAF1 interacting protein)
- BIRC2 (baculoviral IAP repeat containing 2)
- GHR (growth hormone receptor)
- DCK (deoxycytidine kinase)
- BCAT1 (branched chain amino acid transaminase 1)
- DICER1 (dicer 1, ribonuclease III)
- GNB5 (G protein subunit beta 5)
- ALG8 (ALG8 alpha-1,3-glucosyltransferase)
- NR3C1 (nuclear receptor subfamily 3 group C member 1)
- P4HA2 (prolyl 4-hydroxylase subunit alpha 2)
- ALDH7A1 (aldehyde dehydrogenase 7 family member A1)
- PDPK1 (3-phosphoinositide dependent protein kinase 1)
- CA12 (carbonic anhydrase 12)
- GNAI3 (G protein subunit alpha i3)
- NKAPD1 (NKAP domain containing 1)
- TOR1A (torsin family 1 member A)
- CCND2 (cyclin D2)
- ATG12 (autophagy related 12)
- DOCK9 (dedicator of cytokinesis 9)
- DCAF11 (DDB1 and CUL4 associated factor 11)
- COX7C (cytochrome c oxidase subunit 7C)
- AKR1A1 (aldo-keto reductase family 1 member A1)
- C10orf95 (chromosome 10 open reading frame 95)
- GYG2 (glycogenin 2)
- ARHGAP22 (Rho GTPase activating protein 22)
- CDKN2D (cyclin dependent kinase inhibitor 2D)
- HAVCR1 (hepatitis A virus cellular receptor 1)
- GM2A (ganglioside GM2 activator)
- PRY (PTPN13 like Y-linked)
- CDC42BPA (CDC42 binding protein kinase alpha)
- XBP1 (X-box binding protein 1)
- BABAM2 (BRISC and BRCA1 A complex member 2)
- ASS1 (argininosuccinate synthase 1)
- TGFB1 (transforming growth factor beta 1)
- ATP6V0A1 (ATPase H+ transporting V0 subunit a1)
- NAXD (NAD(P)HX dehydratase)
- COL2A1 (collagen type II alpha 1 chain)
- CHRDL1 (chordin like 1)
- SMAD3 (SMAD family member 3)
- SLC37A4 (solute carrier family 37 member 4)
- ARHGAP19 (Rho GTPase activating protein 19)
- ATXN2L (ataxin 2 like)
- DDX52 (DExD-box helicase 52)
- SPAG7 (sperm associated antigen 7)
- ERAL1 (Era like 12S mitochondrial rRNA chaperone 1)
- GRN (granulin precursor)
- CDK5RAP3 (CDK5 regulatory subunit associated protein 3)
- CBX8 (chromobox 8)
- COPZ1 (coat protein complex I subunit zeta 1)
- CROCCP3 (CROCC pseudogene 3)
- MYO10 (myosin X)
